Organism: Mus musculus
Source: Enrichr library SysMyo Muscle Gene Sets
Set type: genes differentially expressed in disease samples or models against controls
Resource: http://sys-myo.rhcloud.com/

Down-regulated or lower (111):
Tmem35a, Rbpms2, H2bc21, Tmem135, Ogn, Tmx1, Opn3, Lypd2, Mtx3, Bmal1, Meg3, Plekha5, Cs, Rgs2, Emilin2, Ccdc141, Rbm38, Itm2a, Pcdh7, Zfp799, Mlf1, Klf9, Klhl23, Adhfe1, Ppip5k2,
Lingo3, Sesn1, Wdfy1, Sned1, Irs1, Cxadr, Tmem164, Bik, Ramp1, Slc36a2, Plekhh1, Frem2, Pank4, Cav3, Pnkd, Pnpla3, Bhlhb9, Art3, Atcayos, Josd2, Tmem82, Hacd1, Smim5, Slc38a4, Aasdh,
Slc38a1, Lynx1, Sccpdh, Spryd7, Hccs, Zfand4, Lrrc3b, Ung, Tfrc, Wfdc1, Nt5e, Slc26a6, Gramd1b, Armcx4, Casq1, Slc41a3, Ddc, Adamtsl2, Stard8, Gpsm1, Kcne1, Ccnjl, Tnnt1, Pde1c, Bcl9,
Tet1, Gstm7, Nav2, Cish, Ndrg4, Lgr6, Dbt, Aqp4, Ivd, Adcy6, Paqr9, Ppargc1a, Adamts7, Pim3, Fbn2, RP23-425N12.2, Dhtkd1, Gm11451, Gramd4, Nnt, Dnmt3a, Klhdc3, Slc31a1, Pirt, Tceal1,
Snhg6, Abhd18, Cacna2d1, Sestd1, Dcakd, Poglut2, Lmo7, Tceal8, Tmem50b, Chd6, Pcp4

Gene list: MGS1274 Murine heart age72wk v age6wk GSE43556
Study: GSE43556
